Gene list: Alzheimer Disease Up-Regulated Genes In CA1 Area Of Hippocampus Blalock PMID14769913
Species: Homo sapiens
Database: Enrichr library HDSigDB Human 2021
Study: PMID:14769913
Set type: gene signatures collected for Huntington's disease research
Resource: https://www.hdinhd.org/

Genes (1814):
GBP1, RBM6, ACTR8, PPDPF, POU4F2, HAO2, PTP4A2, UCN, ZC3H4, KPNA1, TRPS1, UGT1A5, SNAPC2, PSG1, STIM1, FBXW4, CBFB, AGO1, IL2RG, CYP2C19, ESS2, IFNA8, BGN, COL1A2, SLC35F2,
TRAK2, H3-5, LAMA2, IL6, CYP4F3, SNORD32A, TRIM49B, PABPC1, ERF, USF2, RXRG, OSGIN2, POLRMT, IRF7, PSG3, GAB2, FBN2, CLEC2D, NFKBIA, TSPAN31, SPARC, TNFRSF10C, AGMAT, SLC12A9, MXD4,
SH3GL3, NUP98, MYO1A, CD1D, CH25H, PTBP3, JADE1, TNS3, RPL38, IFNG, MKRN1, ZMYM5, ID4, GNAZ, IFNA7, FEZ1, ANXA2P2, UBXN1, SOX9, APOL1, PIGA, PDPN, SPAG1, AQP1, PTBP1,
SIRT6, TOB2, GALNT6, PTP4A3, SCRIB, DUSP22, COLGALT2, COQ7, MAB21L2, PDSS2, DONSON, TLE4, UGT1A4, CASP5, TAOK2, RPL13, AMPD3, AVEN, ECI1, SEC62, BACH2, CTAGE8, MYBL1, RREB1, DAG1,
RAB22A, USP22, VRK2, ARFGAP1, JPT2, H4C1, PDLIM3, SLC4A4, POLR3C, DUSP9, TCF7, UGT1A10, GBP2, PAWR, PPIG, IL22RA1, NNMT, SPSB3, ERAL1, BCL6, TF, PTGS1, GGT1, CDH4, SLC35A2,
IQGAP2, PTGR2, AFF1, RPS4X, SLC12A3, BRD2, RIOK3, ARHGEF18, ISLR, UBFD1, LDLR, H4C11, TRIM64C, SEC14L2, PECAM1, IFNA2, BRD4, RER1, C5, PSMF1, OFD1, FAM50A, HNRNPH3, CDKN1C, FAM3A,
BCL2L2, STK10, GFAP, LRCH4, KLHL27, HLA-DRB4, NID1, GGTLC1, CD37, CTNNBL1, MIA2, CEP350, BMPR1A, CGGBP1, GGT3P, PPM1B, NEK1, CD209, COL7A1, KCNK10, HNRNPA1L3, ZFAND3, NADK, KLF7, ZNF124,
REC8, CCDC59, PDSS1, CNPY3, PLAGL2, PICK1, GSTM5, DDX21, GTPBP8, FZD10, PRDX6, CYP2C9, IGSF6, MUC1, PPP6R3, PPP1CC, MAP4, SLC38A1, PI4KB, CFHR1, PRDM2, SSPN, EIF4B, ZNF12, FYN,
DAPK2, MET, TGFB1, NOP2, BTG3, PDLIM4, IRAK1, VGLL4, MYO9B, PIM1, PTCH1, GDF1, ITGB5, CPT2, FOXO1, NRP2, BCAT2, ITGB4, ARG2, IFNA14, NFATC3, RAB1C, PURA, ARHGEF10, WHRN,
CSF1, DMPK, PER2, MAGEB1, CUL5, IL1R1, ADAM17, NCAM1, SGTA, LARP4, CSNK1A1, CARM1, GJA1, TRIP10, AGFG2, EIF5, HTRA2, ALDH1A2, CA1, DPF3, ARHGAP26, CYP11A1, PLCL1, NFASC, PROX1,
CLASRP, VEGFC, CTSL, SIRT2, HMG20B, ZFPL1, SSH3, SMARCC1, MBP, KDSR, EGFR, ABCD4, MAPKAPK2, SLC11A1, SUN2, TRBC2, SLAMF1, NFIB, ZNF358, IFITM2, SRPX, TGFBR3, OVCA2, SNRK, CCHCR1,
NOCT, HOXB5, PAK2, H4C5, ING4, WWOX, CSDE1, PHKA2, PMF1-BGLAP, PSME4, RASGRP3, ADAMTS9, HNRNPA1, ATP7A, SLCO3A1, TPD52, CTSV, HSD17B7, CENPB, STAT6, SELL, MMP12, RYK, CAPN15, SCAMP3,
FOXN3, TUBA1A, OSBPL11, SINHCAF, ADH1A, IL15, TNXB, ARHGAP1, TAX1BP3, MAP2K3, GGA1, C1S, EVI2A, CDC42EP4, ELF4, GGA2, DNAJC4, VEZF1, MED13, CYP39A1, RPS19, HSPB2, GSTT2B, GPR4, LGALS3BP,
HLA-DRB5, NEK9, ARAP2, CD163, FGF18, EML2, DICER1, PHLDA3, UBE3B, TNPO3, TBX6, TPTE2, PRKD2, ITIH4, PDGFB, C7, SEMA3B, RPS6KA1, MATN2, ITPRID2, ZNF274, FNBP1, ALG11, GGCX, CASP6,
FBXO2, H2AC19, RIN3, SLC26A1, ZBTB16, ELAC1, MRPL57, EVI2B, SEPTIN9, MGAT1, FLII, GRK6, ODC1, MAX, CTBP1, NT5C, RHEB, MTIF2, H4C9, SPTLC2, CD22, TRAM1, SAXO6, BTRC, APOBEC1,
NUMA1, CLDN18, HMGCL, MAP3K11, KLF1, SNAPC1, TTLL3, SERPINA3, GTF2I, AKR1C3, LGALS9B, RAB3GAP1, EMP1, SENP3, PLIN3, LUC7L3, FGFR3, FAM193A, H2AX, ZP3, TRIM49, PMF1, PRELP, PRP4K, VEGFB,
GOLGA3, GCC1, SERPING1, TRIM77, CEACAM5, KTN1, PARD3, KCNK5, ELOVL6, COASY, LRP6, CHST3, HS1BP3, PTPRH, TRIP4, PPP2R5D, ZNF473, ZIC1, LAMP1, NQO1, RGS16, STX5, LAT2, NTRK3, SLC25A40,
KIF3B, SUMO3, ZMYM4, ILKAP, IL17RA, FAHD2A, MYBPC1, FEZ2, FAXDC2, ADH1B, HSBP1, ACAA1, TUBA3C, UGT1A7, ZNF410, ARPIN, HSPBAP1, HSP90AA4P, MAPK1, GSK3B, ATP8B1, UPF1, MAP2K2, LMTK1, EP400,
MAGEB2, FSTL3, LTBP2, ING3, DLX4, BIN1, ACKR3, MYL4, LYST, MYOM1, FA2H, H1-10, IER2, CDC14A, ALDH3A2, CEBPA, NCOA3, KLK13, MSH4, CD84, TRIM44, CDR2L, PEDS1-UBE2V1, TP53, BRD1,
SFRP4, NR4A3, CTAGE4, GAB4, PUM1, CLIC1, TNC, MAN1B1, OPHN1, SRCAP, ARHGAP6, ARID4A, PRCP, TBL1Y, LRP4, CASC3, APBA3, SLC35A3, WIPI2, DAZ4, MPHOSPH8, RBBP5, CERS1, HS2ST1, COMT,
PIBF1, PEBP1, TMPRSS3, PDE4C, PABPN1, S100A4, DDX18, H3-3A, TAGLN, USP33, MR1, BHMT2, SAV1, MYO15B, QKI, WFDC2, INSIG1, SERTAD2, SRRT, MTERF1, SRRM2, RABGAP1, ADIPOQ, GRM6, APOC1,
HMGXB4, CTBS, CDK11B, GMFB, AEBP1, MLC1, CTSS, ASCL1, HNRNPA1L2, TAF15, CYP2C18, PHLDA2, HSP90AA1, RP2, TMC6, CSK, NENF, NUDC, REG3A, RGN, PML, H4C3, RNPEPL1, NOLC1, HFE,
CHD1, RCC1L, EFEMP1, HADHA, SFXN3, H2BC5, HOMER3, CTNS, AKR1C4, FRAT1, HDGF, HMGB3, GAK, GTF2H1, SHMT2, GRK5, CEACAM6, USP3, LMBR1L, CEBPD, UBE2V2, RAB31, COL4A5, SCAF4, DST,
TMEM265, ZBTB20, USH1C, GPR65, PTDSS2, ELF2, PIP4K2A, RNF130, ZC3H7B, INPP1, SRPK2, PKN1, RHBDD3, PAH, INSR, IFNA1, RRP7BP, DHFR2, H4C12, PRDX3, ERBIN, IFNA17, NR2F1, RLN2, RALGDS,
ST3GAL4, DIP2A, IFNA21, FANCE, RBM3, MVK, AK2, EPRS1, SFTPC, FLNA, TSSK2, COL18A1, TNFRSF11B, F2R, ACTL6A, IL10RA, TASOR, TAT, RNF216, MAN2B1, LITAF, NEBL, PYHIN1, PDE4D, CTDSP1,
LIMD1, RNF19A, MOCOS, ANGPTL2, TOM1, LIPG, SREBF1, PLD2, ITPK1, FMC1-LUC7L2, RGS12, ZNF32, MX2, ZRSR2P1, GPRC5B, PLCE1, GOSR2, RPL5, RAC1, NEU3, C1R, SLC12A7, BAZ1A, SNED1, NOP53,
SF3A3, ID3, TIMELESS, PTH1R, IFITM3, FTH1, DPH1, RPL27A, DHODH, CUX1, SERPINB3, LONP1, POGZ, MYLK, PPP1R15A, TTF1, NUP205, GALNT1, TGFB1I1, TRIM68, THOC2, SP100, GGPS1, MACF1, SFRP1,
UROD, MID1, DENND2B, PCDH11Y, RBMS2, PLA2G5, UBN1, NYX, OSER1, TLL1, PC, SLC22A14, PTTG1IP, RBPMS, RPGRIP1, INPP5K, GTF2H3, CRYBG1, SOD2, SUPT20H, IL6R, NUCKS1, SNX16, ADARB2, FGF1,
AP5S1, AKR1C1, TRIM43, AKAP9, RANBP3, ZHX3, TRIM24, SLC2A1, BBLN, EGF, GALNT10, LATS1, PABPC3, ADCY2, ZNF7, LSM14A, TRIM64, NCK1, GSTM4, KIF14, NUP160, MAZ, HMCES, MYO5C, SOX13,
TREX1, CTAGE6, SAP30, CSNK1E, FBXL5, ADGRG1, GPR107, NCOR2, NELFA, TCF3, RIMS2, PALLD, HOXC4, TGIF2, MFAP1, AKAP8L, RRAGD, PCDH17, MTUS1, CPM, CACNA1G, CPT1B, DAZAP2, IL1A, RAB11B,
HSPB8, RALY, CHFR, KCNJ14, RSF1, PGC, RNASET2, LUC7L2, RNGTT, CDC5L, CIZ1, HNRNPUL1, EIF5B, RNF24, CD86, SEPTIN6, CD164, FAM107A, NIPBL, NME3, MKNK2, CALML4, SLC7A5, NPC1, AKT3,
WNK1, SLC2A9, HAUS7, EFS, YES1, PAPPA2, CDC6, MADCAM1, MTHFS, COX20, PTGIS, SET, FUT2BP, USP7, DGKG, UST, TNIP1, TPTEP2-CSNK1E, LDLRAD4, PEDS1, FOLH1B, UGT1A6, CHRNA6, OASL, CTDSPL,
UTP14C, C4A, RUFY1, ITGB1BP1, ZNF268, MMP2, SEC11A, SETSIP, RASL12, TACC1, KLF9, GOSR1, SSR2, CLU, WWTR1, SELENOP, TNN, R3HDM1, TDG, RBBP6, WDR6, MAP2K7, ZNF148, BAZ2A, COL6A3,
NAV2, ITSN1, TRIM14, SLC4A7, MX1, PRRX1, RPL39, DNAJB2, RRAGC, ECM2, ZNF236, LLGL2, GAMT, PRLR, CEACAM7, ANXA2, ATP6V0E1, PCDH9, TREX2, MCL1, PLAG1, NAIP, FBN1, TBXA2R, SLC26A2,
APTX, ITGB8, ITGA7, ACRV1, LAMA4, ENAH, ASB1, NAA10, DSE, DESI2, TPTE, HGF, EDNRA, ERP44, EGLN2, HLA-DRB3, SF3A2, SLC7A6, MRC2, WNT7B, COL4A3, MYO18A, RPS10, TRIM26, SAFB,
TRIM51, TRIM49D2, SHC1, EP300, FBLN1, SOCS3, PLSCR3, AGPAT2, SMAD4, MYO6, CBLB, KIF5B, NCSTN, SERPINI2, IFNA16, IL6ST, CRHBP, SLC29A2, CFHR2, ADH1C, ARID1A, TOP3A, NUFIP1, PPM1F, ZNF24,
DMD, EMID1, VPS11, HELZ, TNFRSF10A, GMPR, PLEC, SAP30BP, DGCR6L, TAPBP, SMAD1, GOLIM4, CCNI, TRMT1L, MRAS, CDK10, ARHGEF16, NR1D1, ANGPT1, GLCE, DTNA, DDX42, MAST2, PPP1R14B, CASP3,
COPB1, LHX3, IRAK4, B4GALT2, PSG7, BCAN, MARK3, ZMYM2, CTAGE1, CIB1, CDK11A, ADCY3, ERBB4, NKTR, GYPA, NONO, HLCS, GYPE, TNFAIP3, MASP1, TSR3, PPARD, CMTM6, ABCC10, BTG2,
PHF10, GRB10, DCP1A, GAS1, HNRNPM, REG3G, LMNB1, IFNA6, LIMK2, TAF11, ZC3HAV1, MUTYH, CRLF1, PPM1D, UPF3A, NGDN, RPS6KA5, KCNMB4, PER1, OGDH, CDIP1, RLN1, MT2A, RPL4, MAN2A2,
ATG3, BIRC2, EDAR, ITPKC, VAMP3, RPL28, DHFR, RAB13, IFRD1, GSTT2, SGPL1, TNFRSF10D, PRPF40A, EEF1A1, CASKIN2, SPIB, ST8SIA1, RHOBTB3, IL13RA1, IFNA4, NUP214, CREB3, H2AJ, SAP25, SNRNP35,
RARB, GTPBP3, MKRN4P, EIF3B, ACVR1B, WASF2, BAZ2B, PHF1, NFE2L1, ADGRA3, ADAP1, EXPH5, MAFG, UTP14A, COL8A2, SLC19A1, PAX6, ACADS, AK1, SPHK1, UGT1A1, GABRQ, RABEP1, MAPK12, ADAM21,
RRBP1, RASA4B, PRL, NFKB1, MAGEB4, TPT1, POLR2H, ZRSR2, MYO10, EGFL8, ICAM1, APP, DAZAP1, RAB2A, LARP7, TPMT, PCSK5, CREBBP, GEM, HAPLN2, ARPC1B, JAK3, IFNA13, AP1B1, FBXL7,
ZNF841, FZR1, ZNF484, PPP1R9A, ZMIZ1, STAG1, MICA, RHOQ, TRIM10, PPP2R1B, ZFHX4, RNASE4, GLRA3, KPNB1, SSH1, BIN3, HLA-DRB1, PRKAR2A, KHDRBS1, CCDC22, H4C6, JUN, SFSWAP, FGFR1, CDK12,
POLR2M, MC1R, ASAP3, IQGAP1, FKBP8, FAHD2B, SEPHS1, H2AZ2, RAD51AP1, SPACDR, GIPC1, RO60, GNG12, VCAM1, GTSE1, SNRPN, TAF5, FUT2, G6PD, PLA2G6, PDCL, MB, DAO, PGM3, HDAC7,
TGIF1, NR2F6, CTSH, ATP6V1D, RBMS3, PTGDR2, CDC25B, FDFT1, ZDHHC11, QARS1, WDR45, SH3BP2, SEC24A, CAPN3, PLCG2, IFT74, GADD45B, EFNA1, ST6GALNAC4, IFNA10, DIAPH2, CD2BP2, WIPF2, CHRNA10, CLIP2,
APLNR, FXR1, ITGA10, NCAPD2, BRCA1, NSDHL, PSG9, USP10, UBE2L5, CTBP2, NCAPG, LDLRAP1, DKK3, LPL, GCOM1, FGL1, VCAN, PSMC3IP, MICB, RAMP1, COTL1, CD248, IGFBP5, TIMM17A, NOP14,
HMGN3, TPRA1, POLH, TSPO, TUBA3D, SLC35C1, MED6, BMP2K, AMOTL2, ZNF493, PDGFRB, GDF9, TRBC1, GOLGA1, PLOD2, MYZAP, EPOR, IFRD2, USPL1, CCDC69, GAST, ZNF600, MCM7, RANGAP1, KAT6B,
BMP10, PBRM1, SP3, UGT1A3, PXN, TYK2, TPT1P8, IFNA5, NEIL1, GPR162, U2AF2, LRRC1, CASP4, TXNIP, ABLIM1, RASA4, EXOSC8, HBEGF, STK38L, SNTA1, TMT1A, ELK1, SMC4, CASK, SOX12,
PTMA, KCNN3, UVRAG, PATZ1, MXI1, PAK4, COG4, DAZ3, NUMB, ERCC6, RC3H2, PDIA4, ZFP36L1, SMOX, MTA1, MALT1, TMBIM1, H4C14, SLC1A7, PLXNB2, SMAD2, TMBIM6, ERLIN2, SEC22A, CAST,
PIK3C3, MED1, PIDD1, ST3GAL6, H4C8, EXOSC2, G6PC2, CDK13, NOTCH4, CDKN2C, MAFB, PNISR, USP19, SPAG6, SUV39H2, USP4, RALA, TULP3, MYRF, EFEMP2, JMJD6, KMT2A, MRM3, TSPAN2, PSG8,
FOXJ2, AZGP1, FTL, KCNA6, ADCY7, DHRS9, SART1, CYTH1, PLOD1, SEPTIN2, ERAP1, IGF1R, OS9, RBMS1, KCNJ15, CCR10, UBE2L3, ATP10D, TPD52L1, NAGA, NDST1, EDF1, SORBS1, SORD, TSPAN6,
LPIN1, CCZ1B, CSNK2A2, GCFC2, NR2F2, NFATC1, SGK1, LMNA, ARIH2, CR1, TRIM43B, H4C16, BANP, BFAR, BCL2, UGT1A9, ZNF444, KITLG, CNOT2, GBP3, MPST, SLC25A21, PPFIBP2, CDC34, GUSB,
PDCD4, NRXN2, TUBA8, RAD1, TBC1D5, SEC24C, PRKX, ZNF670, RXRB, IDH2, SPSB1, DCLRE1C, LRP10, TNFAIP8, RFX4, ATG4B, SMARCD1, SP110, CPNE3, PCM1, PLOD3, RALGPS1, VRK3, LRRFIP1, HDAC1,
PBX2, DDX39A, ULK2, EWSR1, TNFSF10, TEX264, TLR1, DAZ1, HEPH, PILRB, KDM6A, SHPK, AHCTF1, SYF2, TGFB2, CTRC, H4C4, IL18, TRIM64B, CFAP410, TXLNA, UBE2C, USP13, KHSRP, MYO1E,
KDM3A, GPM6B, NAMPT, SFN, NOSIP, IL10RB, ASAH1, GPC4, EHD1, SERPINB4, POLR1B, DPH5, SYNM, CXCL1, ZBTB35, HDAC4, TJAP1, HES1, PLAGL1, PSKH1, LPAR4, IRS2, BGLAP, LEF1, NDE1,
RRP7A, RPL18, GGT2P, CDK2, GTF3C1, AFM, PTPRK, RPLP2, GMEB2, SNX11, ITGA6, PSD4, TFEB, AKR1C2, SLC33A1, SLC25A1, ABCA2, LGALS9C, SNORD33, ARMC8, PRKY, NOP56, CDIPT, NME4, BEST1,
SF3B3, PIAS4, TFE3, CR1L, TBC1D2, IL1RAPL1, RBM10, CTSB, POLR1D, CTPS2, ATRIP, FYCO1, MRGBP, FDPS, PIK3C2B, BAD, TLE3, WFS1, CPQ, HIPK2, SOX2, UGT1A8, SEMA3C, SNRNP70, ANP32B,
PITPNC1, NUP43, SPOP, ARHGAP17, MTF1, CCDC9, GADD45G, ARAP1, GAL3ST1, BCAM, SYNC, PHC2, SPAG9, TBL1X, MTMR11, NPRL3, DUT, LSS, GFPT2, NFX1, WRN, AP3S2, TNXA, ZBTB17, WWP2,
SNURF, STAG2, TRIB3, ENGASE, KAT2B, MLANA, GJB1, NPTXR, PHF20, TRIM38, LTBP3, PKD1, AKAP13, PI4K2A, SEMA4F, FADS3, EIF2AK2, N4BP1, USP48, BRAP, LPP, LIFR, SLC6A8, UBAP2, COQ8A,
CXXC1, PHF21A, PIN4, BRD3, LGALS9, CHMP1A, STAU1, PPT2, BAG1, MAFF, SLC13A1, GNAI3, HTATIP2, SLK, GMNN, ZNF202, ENTR1, CUL4A, THRA, TCN2, FOXO3, H4C13, DAZL, GLI2, GTF3C2,
LGR5, STOM, ABCB6, SAE1, ADAMDEC1, ADGRG2, ZNF277, CXCL3, KLHL20, CD44, ASB9, LSM5, TFEC, NFE2L3, MED24, PSG4, COL6A2, CRKL, DARS1, DLG5, TSPAN32, MMP16, H4C2, RBL1, KPNA6,
OR2C1, RASGRP2, CASP9, CANT1, DSC3, DCN, PTPRF, HMOX1, CTRL, DSP, AGRN, DRD2, LZTR1, SCLY, RFNG, TJP2, H1-2, STK11, RGS9, FMO2, SGK2, NEK7, CEACAM1, RUNX2, TP53TG5,
PELP1, SECTM1, CTNNA1, CACNA1A, TRB, TRIOBP, TIMM44, ABL1, DCAF7, PGAP6, TSPAN5, ALMS1, RNF8, CTAGE9, NFIC, C4B, ACAP2, SIRT7, TNPO1, TCF7L1, SCAMP2, SNHG20, DDX6, SYCP2, CKAP4,
A4GNT, PCDH11X, NSUN5P2, RBM4B, CTDSP2, MNDA, SMARCC2, PDLIM2, PDE3A, SEC63, RBMX2, HMBS, ING2, PNPLA6, ROS1, SEMA3F, FBXO9, CLEC7A, TRIM49D1, TNFRSF9, TENT5A, LRRFIP2, KLF2, IKZF4, BRS3,
ACOX3, TNFRSF1A, PRPF8, PACSIN2, ARID4B, GYPB, LAMC1, DDX27, DDR2, PTCRA, CALD1, USP1, DYNLT1, CACFD1, TAP1, POP5, HBP1, CCZ1, MBD3, FMC1, CCND3, RPL13A, MACROD1, PGLS, CTAGE15,
HRH4, ACSL1, GPSM3, UGCG, ABCA1, KLF5, ZNF180, WAS, GTPBP1, RARRES2, GTPBP6, ITGA1, DAAM1, CAVIN1, RBM38, TRIM51G, GPX3, SPEN, PFKFB3, GOLGA4, GIMAP5, GCLC, NMB, ZDHHC11B, OGG1,
DDR1, AOPEP, PSG6, THOC1, REST, STARD3, KAT6A, UNG, H2AC18, EIF2B5, TOPORS, NKIRAS2, MYCN, AAR2, RPL37A, CYLC1, RNASEH2A, CDC16, H4C15, GGTLC2, PPFIA1, COG2, MOB1A, SSBP1, MYO1C,
EEF1A1P5, MT1X, CNP, FBXO11, DAPK3, SMC1A, DAAM2, AOC2, TUBD1, ARFGAP2, APOC2, RPL37AP8, RBPJ, PRPF6, TAS2R16, ADD3, PBXIP1, DPYSL3, PTPA, DAZ2, RPS28, JUND, CPSF1, SMAD5, GAS2L1,
CRADD, TTN, ROCK1, TCF7L2, RYBP, LILRA5, BRPF1, MARCHF6, ZBTB10, FOLH1, KDM2A, MYOT, ECE1, CHD2, ANAPC2, MAP3K3, EPS8, KDM5A, MUC3A, INPPL1, CSRP2, GNA12, CFLAR, DGCR6, RAB1B,
TFAP2A, NAP1L4, SNORD34, PIP5K1A, MAP7, TNFRSF10B, GMPS, ITPKB, ZNF880, MITF, TYMP, SEMA4C, XBP1, DBF4, APOC4, TIPARP, POLR1C, CLDN5, SNX6, MUC3B, TCOF1, REPIN1, SREBF2, ZFP36, KIF2C,
C4B_2, JRK, AIMP2, SETD2, ARPC4, CXCL2, SERTAD3, PRMT2, NBAS, ZNF267, MAT2A, TM7SF3, TRPV1, AKAP1, NPAS3, APOL2, YY1, ARHGEF15, ZFP36L2, SALL2, SLC14A1, EEF1D, SEMA4G, TPI1, ATF5,
AVPR1A, ZFHX3, HIP1R, FLNC, FADS1, SCARB1, SNAI2, GOLGB1, ZNF136, MAP3K14, NSUN5, RBCK1, RPL31, AQP6, MZF1, PPP1R13L, DMWD, GGTLC3, TRIM49C, TPD52L2, MSX1, NAP1L1, ZNF836, RBM15, EEF1G,
PPP1R1A, IRF3, DMC1, RALBP1, MED22, GSTM1, KIF13B, FICD, ANXA1, ST18, AGTR1, KBTBD2, VAT1, PZP
